# Bromisovalum-250 mg/kg in Corn Oil-Rat-Kidney-3d

Organism: Rattus norvegicus
Source: Enrichr library DrugMatrix
Set type: genes differentially expressed in rat or human cells and tissues after a compound
Resource: https://ntp.niehs.nih.gov/drugmatrix/

Up-regulated or higher (275):
Uty, Banf1, Rai14, Copz1, Sc5d, Mtmr9, Irf2bpl, Shmt2, Trim28, Stat3, Cideb, Mef2a, Bmpr2, Avpr2, Dnajb9, Tnpo3, Atp1b1, Baat, Ptprj, Zfp462, Tob2, Palm2akap2, Cdc42, Msl2, Mrps5,
Klf6, Prlr, Fmo5, Ahdc1, Cisd2, Trrap, Herpud1, Csde1, Tst, Gsta2, Dapk1, Stt3b, Ccdc86, Gda, Med1, Casr, Gapvd1, Hipk2, Zeb1, Oxr1, Tpp1, Gstt3, Foxa3, Cyp4a8, Ak3,
Dao, Syt17, Slc22a12, Abcb10, Adap2, Rbm25l1, Lrp6, Pdpk1, Bcr, Pgap2, Dgkg, Tsku, Agxt2, Dlgap4, Adh1c, Ppp4r3a, Cxxc5, Tspyl4, Adipor2, Klf4, Tor1aip1, Atp6v1h, Ints13, Glod5, Nptxr,
Pyroxd2, Sorbs2, Psmd5, Rtl8a, Ndel1, Rabl6, Klf7, Inhbe, Sertad2, Tceal9, Haao, Chst10, Fmo1, Tacr1, Eif5, Acaa2, Atp6v1c1, Camk2g, Eif3a, Ddx6, Tsc22d4, Bsg, Vps51, Cyp26b1, Vapb,
Bmpr1a, Pdlim5, Sert1, Abhd8, Mpp1, Ibsp, Slc17a5, Rab17, Plpp3, Gpr21, Slc27a2, Prelid1, Zbtb7a, Anp32a, Dpp7, Tcp1, Nup214, Pcmtd2, Zfp354a, Klf9, Hip1, Sptlc1, Igfbp3, Ccnt2, Dst,
Akr7a3, Chd4, Psmd4, Lamp1, Nt5e, Clcn1, Mrpl45, Myo9b, Plcg1, Pxmp4, Smad5, Gga3, Isg20l1, Rrp7a, Maf, Tln2, Atp5mc2, Rin2, Pigr, Lman1, Pals1, Slc4a1, Ipo7, Acsl1, Tmed9,
Abtb2, Cd47, Purb, Faap24, Cul3, Alcam, Ddx24, Gldc, Adora3, Macrod1, Src, Scn4a, Asic3, Isyna1, Ednrb, Psmd11, Cyp1a1, Folr1, Ppargc1a, Xylb, Espn, Slc4a4, Eps8, Nlgn2, Csad,
Itm2c, Ghdc, Cyp51, Ube2b, Alpk3, Kmt2e, Hmga2, Hrg, Minpp1, Ammecr1l, Prodh2, Brd2, Lamp2, Ppp1r1a, Gstm1, Srrm2, Pgap6, Rbmx, Mapt, Zcchc7, Slc7a7, Prss8, Rpp25l, Usp2, Gal,
Kdm5b, Wbp1l, H1f0, Sars1, Pecr, Txnip, Secisbp2l, Abcc1, Creg1, Mgll, Pld2, Uap1l1, Popdc2, Mmp2, Abi1, Ctsl, Enpp1, Srrm1, Trappc5, Wdr37, Mgat3, Wdfy1, Capn15, Desi2, Nipsnap1,
Atp2b1, Slc6a18, Daam1, Tns1, Nf1, Papss1, Znrf1, Mtdh, Manba, Tsn, Rhog, F5, Mtarc2, Tmem256, LOC682217, Asxl1, Vdr, Map3k12, Cavin1, Utp3, Pts, Serpini2, Jup, Homer2, Abcb6,
Jade1, Atp6ap2, Mag, Galnt2, Tmed7, Glmp, Pum1, Dusp2, Ctdsp1, Copz2, Cdk19, Abcc4, Cpne3, Pck1, Add3, Gadd45a, Wbp2, Mbd3, Cpd, Pnrc1, Ndufb11, Btbd2, Ppp3ca, Hand1, Rab8b

Down-regulated or lower (325):
Pgcka1, Ephx2, Gabarap, Arid2, Nme2, LOC103690178, Wdr1, Ndufs2, Cryab, Arf4, Nherf1, Zfand6, Gc, Thap4, Umod, Samm50, Pfdn5, Ndufa3, Mif, Ugp2, Gclm, Cmbl, Rps19, Pdcd6, Mrpl28,
Rbis, Gstp1, Scoc, Rpl39, Fmo3, Sdhd, Tpcn1, Pcbp1, Tmlhe, Rida, Slc3a1, Slc48a1, Pdcd6ip, Gspt1, Hao2, Rack1, Tardbp, Rtcb, Rab5if, Tm9sf2, Mrps35, Ptpn11, Cltrn, Ltap1, Wsb2,
Dync1i2, Snw1, Kank1, Acat1, UGT1A6, Fh, Pxmp2, Nudt4, Selenof, Rpsa, Klk1b3, Rab29, Cd74, Dstn, Ndufb7, Arl8b, Cox5a, Eif3h, Tfam, Ninj1, Fuca1, Tpt1, Spcs3, Galnt11, Aldh6a1,
Fbln5, Rfk, Agrn, Btg2, Wfdc2, Ppp2ca, Glb1, Tceal8, Rps20, LOC685548, Cs, Sod1, Mrps14, Rps11, Vegfa, Mdh2, Bkgd, Mrps23, Vdac3, Zfp36l1, Pacc1, Atp5f1c, Hibadh, Rpl23, Gclc,
Tgm2, Uqcrh, LOC690109, Cox7a2l, Higd2a, Grhpr, Lyz2, Acadm, Decr1, Krt7, Pcca, Id3, Ndufb5, Etfb, Tmem183a, Mrfap1, Rnasek, Ankrd13c, Gsta3, Inmt, Btf3, Rpl10, Cryz, Calm2, Plac8,
Cx3cl1, Esd, Ldha, Mtx2, Ubl3, Prdx2, Igfbp5, Ndufv2, Hexa, Slc22a1, Cycs, Sdcbp, Eci3, Snrnp27, Snx2, Ciao2a, Atp5f1a, Ndfip1, Apoo, Col4a5, Rpl29, Ndufa10l1, Rnf130, Rere, Ltbp4,
Hmgn1, Fxyd2, Ran, Aspa, Psat1, Cfl1, Hnmt, Stard7, Snrpb, Cxcl12, Abhd17c, Txn1, Tmed2, LOC100910973, Stmn1, Chmp5, Mgp, Fam120a, Kdelr2, C10h5orf15, Hsd11b2, Tff3, Aadat, Arpc1a, Park7,
RGD1561181, Msrb1, Lamtor2, Ezr, Mrpl53, Mrps33, Tagln, Rps10, Atp5po, Chpt1, Sub1, Cib1, Cdh1, Prph, Tnip1, Cnn3, Atp5f1d, Ncbp1, Tagln2, Sdhb, Mrpl41, Glul, Kmo, Sult1c2a, Epcam,
Nit2, Pah, Myh9, Ppp2cb, Mrpl32, Sec31a, Ssr2, Eef1b2, Pon2, Rps3a, Hnrnpm, Amfr, Gpx3, Sparc, Ppfibp1, Cela1, Ldhb, Aifm1, Rbm39, Tmem14c, Lrpap1, Ehd1, Akr1a1, Cmpk1, Rnaset2,
Cstb, Defb1, Lactb2, Plbd2, Plpbp, Prdx1, Rpl32, Anxa1, Ldhal1, Acss2, Fahd2a, Sdf4, RGD1564906, Tgoln2, Rbbp7, Hadh, HIAT1, G0s2, Eif4a1, Hspe1, Selenop, Ptcd3, Rps6, Washc3, Dram2,
Uba2, Atp5mf, Churc1, Hnrnpk, Timm10, Dnaja2, Sostdc1, Gatm, RT1-Da, Clta, Atp5mc3, Atp6v0e2, Osgin1, Nrep, Bcap31, Calb1, Commd8, Nnt, Fmc1, Sypl1, Atp6v1f, Col6a3, Bri3, Calml4, Ndufa5,
Hprt1, Tsc22d1, Tmbim6, Psma5, Smim7, Selenoh, Rps8, Hsbp1, Calm3, Degs1, Hspa8, Cltc, Fth1, Ggh, Atp5pb, Nek9, Spp1, Sephs2, Dpp4, Atp5mc1, Cyb5a, Ndrg1, Pdcd2, Pnp, Rbp1,
Cox7b, Oplah, Comt, Acsm2, Mpc1, Gnb1, Egf, Mtmr6, Chchd3, Acy1, Ndufb8, Kiaa1191, Sorbs1, Ccni, Tbca, Slc25a3, Gtf2h5, Gdi2, Luc7l2, Ethe1, Rps17, Psph, Grpel1, Fbp1, Auh
